Tranilast-1100 mg/kg in CMC-Rat-Liver-3d
Rattus norvegicus, Enrichr library DrugMatrix

Set type: genes differentially expressed in rat or human cells and tissues after a compound
Resource: https://ntp.niehs.nih.gov/drugmatrix/

Up-regulated or higher (308):
Acaa1b, Acaa2, Acadl, Acads, Acadvl, Acat1, Acox1, Acsl1, Acsl4, Acsm2, Acta2, Adh1c, Adi1, Adtrp, Ahcy, Aig1, Ak3, Akr1a1, Akr1c14, Akr1d1, Akr7a3, Aldh3a2, Arf4, Arf5, Tat,
Atf3, Atp1b1, Atp5f1c, Atp5f1d, Atp5mc1, Atp5mc3, Atp5pb, Atp5po, Bag3, Bcap31, Bri3, Btf3, Btg2, Bzw1, C18h18orf32, C1h19orf12, C1qbp, C4bpb, Cacybp, Canx, Cavin3, Cbs, Ccdc47, Cd36, Cd63,
Cdc42, Cdh1, Cebpa, Cept1, Cfl1, Chac1, Chordc1, Chpt1, Ciapin1, Cidea, Cisd1, Cisd3, Cltc, Clu, Cmpk1, Coa5, Coq3, Cox5a, Cpt1a, Cpt2, Crat, Crot, Cstb, Ctps2, Cxcl1,
Cyb5a, Cycs, Cyp1a2, Cyp2c22, Cyp2c6, Cyp2e1, Cyp3a23-3a1, Decr1, Degs1, Dhdds, Dnaja2, Dohh, Dstn, Dynll1, Echs1, Egr1, Ehhadh, Eif2s1, Eif2s2, Eif3g, Eif4a1, Eif5, Emc3, Emc6, Enc1,
Enpp2, Ephx1, Ephx2, Etf1, Fabp7, Fmo5, Fos, Fth1, G3bp2, Gadd45a, Gck, Gclc, Gclm, Gdi2, Gjb1, Gk, Glyatl2, Gnmt, Grpel1, Gsr, Gsta2, Gstm1, Gstt3, Haao, Hacl1,
Hadh, Hadhb, Herpud1, Hmga2, Hmgcr, Hmgn1, Hmox1, Hp, Hprt1, Hsd17b2, Hsd17b6, Hspa5, Hspa8, Hspb8, Hspe1, Ifrd1, Immt, Itpa, Jagn1, Junb, Kgd4, Klf6, Kti12, Larp4b, Ldha,
Ldhal1, Lgals8, LOC120102456, LOC679725, Lyplal1, Mat1a, Mcrip2, Micos10, Mif, Mrpl16, Mrpl17, Mrpl18, Mrpl30, Mrpl43, Mrps12, Mrps18b, Mrps35, Mrps7, Msrb1, Mtch2, Napa, Ncln, Ndufa3, Ndufa5, Ndufb11,
Ndufs7, Ninj1, Nploc4, Npm1, Nqo1, Nr0b2, Nsun2, Nudt21, Nudt7, Orm1, Osgin1, Pabir1, Pah, Pcbp1, Pdia4, Pdk4, Pecr, Pex11a, Pgam1, Pgap6, Pgrmc1, Phb2, Plpp2, Pmm2, Pnpla2,
Popdc2, Ppcs, Ppif, Ppp2r1b, Prdx1, Prps1, Psma1, Psma2, Psma4, Psma5, Psma6, Psmb7, Psmc1, Psmc2, Psmc4, Psmc5, Psmd3, Psmd6, Pttg1ip, Rab5if, Rab6a, Rack1, Rad23b, Rcl1, Rdh16,
Reep6, Retreg1, Retsat, Rexo4, RGD1561181, RGD1563521, RGD1564906, Rhoa, Rnf10, Rpl10, Rpl10a, Rpl12, Rps10, Rps11, Rps19, Rps3a, Rps6, Rps8, Rpsa, Rraga, Sdhd, Sds, Sec11a, Sephs2, Serpina3n,
Serpind1, Slc25a10, Slc25a20, Slc25a3, Slc27a2, Slc38a2, Slc38a3, Slc3a2, Slc40a1, Slc6a13, Smim14, Smim7, Snx3, Sorbs1, Spcs3, Srm, Ssr2, Ssr3, Stat3, Stbd1, Stip1, Suclg1, Sult1e1, Tacr1, Tardbp,
Tbce, Tcp1, Tfg, Tfrc, Timm17a, Timm23, Tm4sf4, Tmed10, Tmed2, Tmem126a, Tmem147, Tmem14c, Tmt1a, Tomm22, Tpt1, Trappc13, Trir, Ttc1, Txn1, Ube2b, Ube2f, Ubqln1, Ugdh, UGT1A6, Urah,
Uso1, Usp14, Usp5, Vdac2, Vdac3, Vnn1, Vps51, Zfp36

Down-regulated or lower (292):
Prph, Tyrobp, Spp2, Cpb2, Cyp2a2, Ang, Zfand6, Ddc, Comt, Alad, Prdx4, Dpys, C4bpa, Mvd, Cpq, Gbe1, Vtn, Pklr, Furin, Enpp3, Erp29, Upb1, Asgr1, Mpc1, Xpc,
Plpp3, Dnase1l3, Dnajc3, Znrf1, Abca8a, Nptxr, Rps20, Cd302, Atp5mf, Rnf8, Egfr, Dhrs3, Wbp1l, Dpp4, Dgat2, Calm2, Helz2, Nr1h3, Os9, Fbxl5, C1qa, Slc34a2, Slc22a1, Dcxr, Fetub,
Pdia3, Itih3, Sc5d, Gcgr, Cops9, Hibadh, Nsdhl, Ldhd, Ibsp, Enpep, Psme1, Serpina3c, Smad5, Stac3, Cd74, Tsc22d1, Tram1, Aox1, Pon1, Serpina10, Azgp1, Stt3b, Depp1, Rbp1, Baat,
Nherf1, Glod5, Nit2, Dab2ip, Echdc1, Rnls, Slc37a4, Prodh1, Igfbp3, Papss2, Avpr1a, Dhtkd1, Kat2b, Slc22a7, Gckr, Cyp2f4, Lypla1, Sod1, Fabp1, Mgst1, Atp5f1a, Apoa5, Lipc, Txndc15, Gda,
Slco2b1, Aspg, C9, Ip6k1, Msmo1, Ces1c, Sft2d2, Tmem150a, C2, Apoa2, Inmt, Rdh7, Rps17, Insig2, Sparc, Bkgd, Lamp1, Nme3, Tmbim6, Serpina11, Sqor, Gsta3, F10, Rida, Irf2bpl,
Aif1, Mbl1, RGD1565889, RGD1309362, Prodh2, Fcna, Gc, Hsd17b10, Mgat4b, Nrep, Copz1, Sdhb, Psmb9, Pnp, Ube2l6, Aadat, Ctsl, Asgr2, Tmem176a, Fads1, Serping1, Ndufb8, Cxcl12, Vkorc1, Cox7b,
Otc, Apoe, Pts, Ppdpf, Slc10a1, Hnrnpm, Tsku, Fads2, G0s2, Ca3, Map2k5, Pdia5, Src, Eif4e2, Abcb11, Itih4, Abat, Ttn, Cyp3a18, Cyp4f6, Fgb, Cpn1, Sult1a1, Hexa, Stmn1,
Gamt, Kynu, Isca2, Rnase4, LOC120101643, Mxd4, Park7, Kank1, Khk, Adhfe1, Maob, Adipor2, Lhpp, Lrp1, Pon2, Fdft1, Selenof, Sult2a1, Aifm1, Amfr, Serpina3m, Slc39a8, Mgmt, Rdh11, Bach1,
Pccb, Ethe1, St3gal6, Psmb10, Slc22a18, Abcc6, Cyp51, Scp2, C1s, Mpnd, Tst, Prelid1, Apoa1, C1qb, Nr1h4, Hrg, Carhsp1, Crem, Aadac, Glul, Ctsc, Pigr, Fahd2a, Rbbp7, Sdc2,
Acss2, HSD3B, Ppp1r3c, Rpl29, Clpx, Pmvk, Cdc50a, Cp, Ybx1, Acp2, Acly, Ccl6, Csrp1, Adora3, Srd5a1, Srsf5, Arap1, Cth, Nt5e, Rnaset2, Cyp2c11, Rpl32, LOC685548, Cfi, Nlgn2,
Echdc2, Uqcrh, As3mt, Mtarc1, Ctsf, Plg, Ugt2b15, Tmem256, Sert1, Tbca, RGD1565157, Sub1, Hao2, SULT1C1, Nnt, Mtarc2, Lcat, Septin9, Tmpo, Htra1, Tmem50a, Rarres2, Pck1, Notch2, Npc2,
Grhpr, Ifngr1, C3, Klkb1, Cxxc5, Skic8, Oaf, Arhgef19, Macroh2a1, Dio1, Slc46a1, G6pc1, H1f0, Fasn, Ubr7, Yipf1, Havcr1
